PRKCQ knockdown 96h A375
Homo sapiens, Enrichr library L1000 Kinase and GPCR Perturbations

Set type: genes differentially expressed after knockdown, knockout, mutation or overexpression of the named gene
Resource: https://clue.io/

Up-regulated or higher (300):
TRHR, CLEC1A, RPS24, RPS25, GUCA1A, CLTCL1, CDK2AP1, DET1, RPL12, SREBF2, MAN2B1, RAPSN, GOSR1, IL9R, BMP10, LCOR, RPL23A, HUWE1, FAM204A, KCNJ10, CAMK1D, LOXL3, MBNL3, RS1, RHOQ,
NPRL3, SUGP1, GIT2, MTMR6, MTRF1, KIAA1654, ATXN7L3B, F7, METTL1, RPS14, RNASEH2B, ORC4, SERPINA1, ZNF573, BET1, TTC21B, DCAF4, MRPL46, OVOL1, FASTKD2, SCAP, CUL7, ZBTB40, VAV2, AAGAB,
ZDHHC17, TNNI3K, TTC4, KDM4A, BTD, HPS6, EPB41L5, CBLIF, CLCN6, CENPB, SCN8A, MYO9B, GTF3C5, VAX2, EEF1A1, LHCGR, NLGN1, ABHD8, ETV3, DNAJC15, VPS50, FZD10, CNNM2, IGHMBP2, ADAM7,
NFKBIE, KRT33A, WRAP53, AFF3, PWP1, LOC100131825, NDUFS7, RUSC2, AP3B1, C22orf31, SSX7, EBLN2, CD244, PRR14L, ULK2, ATG2A, KCNJ14, SERPINF2, GNA11, RGS12, TNK2, ZNF287, MRNIP, CEP290, PEF1,
B9D1, CBFA2T3, ANAPC2, THRA, SNRNP35, EPM2A, TMEM8B, PIDD1, ETAA1, LHX3, CDADC1, TMEM39B, CACNA1E, BEGAIN, CRYBA4, TNFAIP1, AXIN1, DHODH, RPL41, ATP4A, MED25, NOC2L, LATS1, DHRS12, APCS,
ZNF217, LRP1B, GRIK1, MGC2889, AVP, FRMPD1, XCR1, OXLD1, TNFRSF8, RPL5, PACC1, OR7E36P, GPX5, CXXC4, TAS2R16, DSTYK, INTS1, UPF1, PGPEP1, GAD2, SLC9A2, PTGES2, MKLN1, RPS6KA6, BTBD8,
PSAP, ZSWIM1, DNAJC4, FAM149B1, CRY2, PGS1, SCMH1, RPS18, KCNA10, UBE2D4, BCORL1, B9D2, RREB1, OCLM, OR1F2P, OPN1SW, ARHGDIA, MAGOH2P, TBL3, RHOH, ACR, LILRA5, YEATS4, DDB1, ATPAF2,
NFE2, ACTR5, MFAP5, SSTR1, CUEDC1, MYG1, C19orf73, ADGRE2, PEX5L, DROSHA, IL21, CCIN, ZNF202, NSA2, NBR2, ECE1, PHEX, MKRN2, ADGRG6, CAMTA2, LMTK2, CCDC181, TTLL4, ACAT2, RRAGC,
SARS2, APEX1, FNDC8, ST14, AKT2, PA2G4, PREB, BAIAP2L2, IFNA14, SETDB1, RWDD1, SAG, GPR25, OR11A1, MIR622, AKAP6, SOHLH2, MRPL57, COA3, TAF7L, DGCR5, MRM3, NCAPD2, DPH5, CTAGE1,
SLC25A14, KLHL9, NEUROG1, CEP63, ZNF480, JHY, DDX52, IQCB1, TCEAL4, FCF1, ZKSCAN8, JRKL, TOPORS, RUVBL2, IPPK, CA11, SUPT6H, MGC2752, FGF22, CCDC106, FDXR, MLST8, AHNAK, H1-1, GON4L,
ARHGEF15, ULK4, KMT2D, TBKBP1, GTF3C2, KEAP1, NFYA, KPNA5, UTP18, CDON, RAD52, URB2, WRAP73, CBY1, KLHL18, ANKMY1, MAGI2, KCNQ3, THAP3, DRC3, KCNC1, IDH3B, CFAP69, SPAM1, ARHGEF38,
ACTR1A, RPS3A, IVD, DHX29, GRIA1, UBXN6, PAX1, MAPKAPK5-AS1, PSTPIP1, MEPE, RPL7, FAM124B, ZNF79, ZNF493, HSPA4L, SEZ6L, IQCK, DISC1, CEACAM4, TTLL5, LZTS1, EIF3A, ZNF696, TMEM183A, BLTP2

Down-regulated or lower (300):
ABCA2, ABCB6, ACADVL, ACRV1, ADNP2, AGFG2, AHCTF1, AHCYL1, AHR, AKIRIN2-AS1, ANK1, ANK2, APOBEC1, APPBP2, ARAP1, ARID4B, ARK2N, ARL8B, ASPM, ASTN1, ATF2, AVL9, B3GAT1, BCL2, BCOR,
BICD2, BICRAL, BLTP3B, BTN1A1, CACNG5, CALCB, CANX, CARD10, CCDC85B, CCND3, CCT5, CD5L, CDC42EP4, CDC5L, CDK13, CEBPB, CENPA, CEPT1, CES1P1, CFAP70, CH25H, CHD7, CHMP1A, CHRNA6, CHRNE,
CLASP1, CLTB, CMPK1, COA1, COG2, COG4, COL11A2, COL14A1, COX10, CRISPLD2, CRTAP, CSN2, CTDSPL, CTSL, CUZD1, CYP1A2, CYP3A4, DAPP1, DAZAP2, DCAKD, DCTN5, DENND3, DHX58, DNAJB2, DNM1,
DNM2, DUT, DYNC1LI1, EFCAB14, ELOVL1, EMD, ENTPD2, EPHB4, ERVMER34-1, ESRP2, EXOC5, EXOG, FAM131A, FAM153A, FAM168A, FAM66D, FEV, FGF17, FGF23, FKBP15, FLT3LG, FOLR2, FOXE1, FOXF2, GATAD1,
GDF11, GDI2, GGT1, GIPC1, GLI1, GNPDA1, GOLGA2P5, GPR153, GREB1, GRK6, GSTM2, GTF2H5, H2AP, H4C4, HACD3, HERC3, HILPDA, HLA-E, HMGXB4, HPCAL4, HSPA12A, HTR7P1, HYDIN, IFNA6, ILRUN,
IQSEC3, IRF3, ITGA7, ITGB5, JAK2, JUN, KCNC2, KCNH2, KCNJ9, KEL, KIF22, KIR2DL1, KIR3DL1, KIR3DL3, KLF12, KLF17P1, KLHL7, KLRD1, KLRK1, KPTN, KRT37, KRT84, LEF1, LFNG, LIMS1,
LMX1B, LOC100129648, LOC646934, LRP10, LYN, LYSET, LYVE1, LZTS3, MAK, MATN4, MBD2, MELTF, MGST2, MINAR1, MINDY2, MLPH, MOB1A, MR1, MRC2, MTERF1, MTHFR, MTNR1B, MTUS1, MYF6, MYOD1,
NADSYN1, NCAPD3, NCOR1, NDUFAF5, NEK2, NKX6-1, NQO1, NR2F1, NSD3, NUP188, OGFR, OGG1, OR10C1, OR12D2, OSBPL10, P2RX7, PADI3, PARPBP, PAX8, PDE4D, PFKFB4, PFN1, PGRMC1, PHF1, PHF2,
PIK3C2B, PIK3CA, PKD1P1, PKD2L1, PLA2G5, PLEKHA4, POLR2K, POU4F1, PPARG, PPP1R12A, PPP4R4, PRRX1, PSD, PSMB8, PSMB9, PTCH1, QPCTL, RALGDS, RAP2B, RAPGEF1, RASSF7, RBP3, RBPMS, RCE1, RDH8,
RECK, REEP5, RFC2, RFK, RFPL2, RHD, RNF111, ROM1, RPL23AP53, RPL37, RPN1, RPS6KB1, RUNX2, S100A6, SCAND2P, SCN1B, SCNN1G, SDHB, SDK2, SEC24D, SEC31B, SH3TC2, SIGLEC8, SLC11A1, SLC35B1,
SLC44A4, SMG7, SNRPD3, SOX9, SP100, SPEF1, SPTBN4, SRPRA, STX11, STYXL1, SUZ12, TAF4B, TEDAR, THUMPD2, TIMCC, TIMM10B, TM9SF3, TMEM259, TMEM50A, TMPRSS2, TNFSF9, TNPO2, TNR, TOM1, TOR1A,
TPGS2, TPRA1, TPSAB1, TRAV8-3, TSC1, TSR2, TTLL3, TUBA1A, TVP23B, UBE2L6, UBE3A, UPF3A, USO1, VAMP4, VOPP1, VPS54, VTI1B, WAS, WNT5A, ZBP1, ZBTB14, ZNF134, ZNF506, ZNF646, ZZEF1
